Riluzole hydrochloride_SNU-1
Homo sapiens, Harmonizome dataset Tahoe Therapeutics Tahoe 100M Perturbation Atlas

Riluzole hydrochloride perturbation in SNU-1 cell line (Tahoe Therapeutics)

Set type: drug perturbation
Association: gene-drug perturbation associations by differential expression of gene following drug perturbation
Measurement: gene expression by RNA-seq

Increased expression (100):
- EEF2 (eukaryotic translation elongation factor 2)
- TMSB4X (thymosin beta 4 X-linked)
- LOC112694756 (uncharaterized LOC112694756)
- EGFR (epidermal growth factor receptor)
- PDE4D (phosphodiesterase 4D)
- PKM (pyruvate kinase M1/2)
- PDGFC (platelet derived growth factor C)
- SRRM2 (serine/arginine repetitive matrix 2)
- RPL3 (ribosomal protein L3)
- LDHA (lactate dehydrogenase A)
- ATP9B (ATPase phospholipid transporting 9B)
- HNRNPA1 (heterogeneous nuclear ribonucleoprotein A1)
- TXNRD1 (thioredoxin reductase 1)
- S100A6 (S100 calcium binding protein A6)
- NONO (non-POU domain containing octamer binding)
- EZR (ezrin)
- ACTG1 (actin gamma 1)
- HSPA8 (heat shock protein family A (Hsp70) member 8)
- SHC1 (SHC adaptor protein 1)
- CAMTA1 (calmodulin binding transcription activator 1)
- BNIP3 (BCL2 interacting protein 3)
- PFN1 (profilin 1)
- NCEH1 (neutral cholesterol ester hydrolase 1)
- ZEB1 (zinc finger E-box binding homeobox 1)
- DUSP4 (dual specificity phosphatase 4)
- PYGB (glycogen phosphorylase B)
- CPNE1 (copine 1)
- PRELID2 (PRELI domain containing 2)
- SON (SON DNA and RNA binding protein)
- PRPF38B (pre-mRNA processing factor 38B)
- EEF1G (eukaryotic translation elongation factor 1 gamma)
- BRD2 (bromodomain containing 2)
- APLP2 (amyloid beta precursor like protein 2)
- SOX6 (SRY-box transcription factor 6)
- PRELID3B (PRELI domain containing 3B)
- ZFAND3 (zinc finger AN1-type containing 3)
- ZNF608 (zinc finger protein 608)
- HDAC9 (histone deacetylase 9)
- TJP1 (tight junction protein 1)
- JUN (Jun proto-oncogene, AP-1 transcription factor subunit)
- ARGLU1 (arginine and glutamate rich 1)
- PPP3CA (protein phosphatase 3 catalytic subunit alpha)
- EIF4A2 (eukaryotic translation initiation factor 4A2)
- RPS13 (ribosomal protein S13)
- PRDX2 (peroxiredoxin 2)
- EEF1A1 (eukaryotic translation elongation factor 1 alpha 1)
- RTN4 (reticulon 4)
- RNF145 (ring finger protein 145)
- HUWE1 (HECT, UBA and WWE domain containing E3 ubiquitin protein ligase 1)
- TNIP1 (TNFAIP3 interacting protein 1)
- SPTAN1 (spectrin alpha, non-erythrocytic 1)
- AMOTL2 (angiomotin like 2)
- NFE2L1 (NFE2 like bZIP transcription factor 1)
- SQSTM1 (sequestosome 1)
- CNBP (CCHC-type zinc finger nucleic acid binding protein)
- HSPA9 (heat shock protein family A (Hsp70) member 9)
- NQO1 (NAD(P)H quinone dehydrogenase 1)
- LUC7L2 (LUC7 like 2, pre-mRNA splicing factor)
- AHCYL2 (adenosylhomocysteinase like 2)
- TMSB10 (thymosin beta 10)
- SLC7A1 (solute carrier family 7 member 1)
- SFTPA2 (surfactant protein A2)
- KMT2D (lysine methyltransferase 2D)
- PHF21A (PHD finger protein 21A)
- RPL15 (ribosomal protein L15)
- RPL23 (ribosomal protein L23)
- KLF3 (KLF transcription factor 3)
- RPL37 (ribosomal protein L37)
- SETD5 (SET domain containing 5)
- LOXL3 (lysyl oxidase like 3)
- MTHFD2 (methylenetetrahydrofolate dehydrogenase (NADP+ dependent) 2, methenyltetrahydrofolate cyclohydrolase)
- RPS20 (ribosomal protein S20)
- TMEM65 (transmembrane protein 65)
- TNRC18 (trinucleotide repeat containing 18)
- CEP250 (centrosomal protein 250)
- DDX41 (DEAD-box helicase 41)
- GLI3 (GLI family zinc finger 3)
- PDE8A (phosphodiesterase 8A)
- MINK1 (misshapen like kinase 1)
- TRAF3 (TNF receptor associated factor 3)
- TEAD1 (TEA domain transcription factor 1)
- SMC1A (structural maintenance of chromosomes 1A)
- ECPAS (Ecm29 proteasome adaptor and scaffold)
- HIPK3 (homeodomain interacting protein kinase 3)
- B2M (beta-2-microglobulin)
- TPM4 (tropomyosin 4)
- SPTBN1 (spectrin beta, non-erythrocytic 1)
- IRS1 (insulin receptor substrate 1)
- ARHGEF11 (Rho guanine nucleotide exchange factor 11)
- NUMA1 (nuclear mitotic apparatus protein 1)
- ENTPD6 (ectonucleoside triphosphate diphosphohydrolase 6)
- SAMD4A (sterile alpha motif domain containing 4A)
- AKAP13 (A-kinase anchoring protein 13)
- FMN1 (formin 1)
- DSTN (destrin, actin depolymerizing factor)
- EWSR1 (EWS RNA binding protein 1)
- YARS1 (tyrosyl-tRNA synthetase 1)
- ETFA (electron transfer flavoprotein subunit alpha)
- HNRNPF (heterogeneous nuclear ribonucleoprotein F)
- SNX3 (sorting nexin 3)

Decreased expression (100):
RBMS3 CPED1 B3GALT1 GAPDH SCD BMP10 PTMA CCND1 WSB1 ADAM10 NBEA AHNAK DLG1 CAMKMT HSP90AA1 NAV2 SEMA3A BMP2K MKI67 CACNB4 EVI5 SLC1A3 MTHFD1L KHDRBS1 GNAS
EPS8 ARL6IP1 CENPF NEBL TOP2A TPT1 HSPD1 TNFRSF11B MBNL1 XPO1 DIAPH3 PABPC1 ALDH1A2 INPP4B CALM2 SLC5A3 SMC4 GPHN DGKH HSPH1 NFIA ARID4B MON2 RAB7A FOXP1
ZMYND8 ZNF292 EIF4G3 EHBP1 RBPJ BCOR RPL5 NIPBL CUX1 RPS8 NAP1L1 SSBP2 EIF3A ZNF638 HSPA5 VCL LARS1 KPNB1 TANC2 PGK1 AP3B1 PHIP GBE1 TAS2R14 KMT2E
CRIM1 PAN3 RSL1D1 CD2AP MYOF LIMD1 ANKHD1 TMEM158 ZMYM2 SUPT3H PDE4B HJURP ANKRD12 SEPTIN7 EIF2S3 ASCC3 PIAS1 AUH FAF1 DIAPH2 MKLN1 JMJD1C SMYD3 KDM4B GNL3
